Organism: Homo sapiens
Source: Harmonizome dataset LINCS L1000 CMAP CRISPR Knockout Consensus Signatures
Set type: gene perturbation
Association: gene-gene associations by differential expression of gene A following perturbation of gene B
Measurement: gene expression by L1000 assay

Increased expression (248):
RPS4Y1, COPS7A, AKR1C2, S100A8, GAPDH, NVL, H2BC5, CRISPLD2, TPSAB1, CD9, TACSTD2, TGFB3, CDC42EP3, CXCL10, ARG1, ALOX5, FCGR2A, AKR1C1, INHBA, PDGFC, WASHC4, CXCL13, PTPRD, RRAGA, EVI2A,
S100A9, IFI44L, RIN2, FPR1, IFI6, KYNU, GALNT1, DEGS1, SLC39A8, CEL, SMPDL3A, S100A12, MICAL2, BASP1, EIF1AY, CTBS, IFI27, ALDH8A1, MFAP3L, CPA3, CADM1, H2BC12, CD14, PERP, KDM5D,
P2RY13, PTK2B, PIEZO2, VCAN, RGS1, LPAR6, GZMA, MAP7, DNAJB9, NUAK1, SERPINA1, SNAI2, FCGR2B, SLC30A1, TRIB2, CXCL11, GPR65, GZMK, IFIT2, CX3CR1, ENC1, RALB, SCO2, GADD45A, NACC2,
BPHL, LRRC15, SLPI, CKAP4, IGF1, SLC14A1, SDC1, MMP11, CLEC7A, COMT, BPI, SFTPD, TLR2, ITGAV, ACOT13, KANK1, TM9SF3, S100A2, MET, LITAF, KRT17, TGM2, QPCT, CYP4F3, IFI44,
RHOB, NCF2, CEBPB, TDO2, CSTA, DDAH1, F13A1, ABCG1, GBP1, CEACAM8, TLK2, SLC31A2, RIGI, KMO, TNFSF10, OAS2, IFIT5, TNFAIP6, C3AR1, HTRA1, NAV3, DDX47, AMACR, GNG10, WASHC3,
SCNN1A, COL5A1, CCL5, ZNF586, IFIT1, KRT6A, PLSCR3, ETS2, YBX3, RC3H2, CCR2, IRF7, TRIM22, CCND1, IRF9, KRT10, SIK1, COCH, TMEM158, TIGAR, DOCK4, C5AR1, VEGFA, RGS10, CCL4,
LTBP1, UFM1, TNFRSF12A, FXYD3, NCOA3, FCGR3B, LEF1, GPX2, ARHGEF12, ODC1, HS2ST1, SNX10, FEM1C, TNS3, ME1, NPC2, SCRG1, KRT23, DEFA4, CD163, IFIT3, ENAH, PLXNC1, COL5A2, OAS1,
CAV2, SLC6A1, DCBLD2, REEP5, IER5, PTP4A1, CSTB, WFDC2, IGF2BP3, LMO2, HLA-DPA1, SLC22A3, TUFT1, ITPRID2, GSTO1, DEFB1, MS4A6A, PCTP, SRD5A1, STAT1, TMEM45A, DYNLRB1, SPOCK1, RBPJ, EPYC,
OAS3, GLUD1, CTSK, KRT81, MNAT1, ACOT9, MARCHF1, GPRC5A, KCNJ15, NOTCH1, OLR1, C1QB, SCARB2, MMP8, CAMK2N1, EPHB2, SLCO4C1, SERPINF1, SLC20A1, BAG2, P4HA1, COL11A1, MRFAP1L1, ATXN10, NFE2L2,
LBH, CAPN2, KIFAP3, ALDH1A3, CSRP1, COG7, AHR, SATB2, CD48, JUP, NOTCH2NLA, MYO1C, SPATS2L, AQP3, ST6GAL1, CTSH, F2RL1, RGS2, TLR1, THBS1, RAPGEF2, S100P, MNDA

Decreased expression (250):
TFF1, SPRED2, SSBP2, FCGBP, FHL1, IGFBP2, NES, STMN2, LGALS13, CXCL12, EEF1A2, SRC, FABP4, CLTB, XIC, HOXC6, SFRP1, BMP4, CXCL14, CALR, DUOX2, MYBL2, GABRP, CRABP2, WDR7,
LCP1, GPC3, OLFM4, BEX4, CXCL5, SLC4A4, ANPEP, CD40, TFF2, CXCL6, MGP, GCNT3, MEOX2, DEPP1, NTRK2, SPRY2, CD320, MAB21L2, CRABP1, MMP3, ADGRL2, FMO2, FSTL1, BST2, REG1A,
ADA, PTGS2, AMDHD2, AURKB, BEX1, COX7A1, TFF3, FGFR1, PBX3, CHRNA3, ISYNA1, SDC2, CD36, SYNM, REG1B, LGALS4, MUC5AC, MYBPC1, AKAP8, PLA2G2A, DHRS11, PROM1, CHGB, HLA-B, TRIP10,
CRYAB, PLAAT3, ETFB, PRKAR2B, DPP4, CA2, TPM2, GAL, RGS5, FIS1, HACL2, EDNRB, CIDEC, GOLGA8A, MCOLN1, MGLL, EFHD1, STC2, TMC5, VIM, CHEK2, ENTREP1, MUC2, SERPINB9, TM4SF20,
ASS1, LGALS1, TIMM22, MATN2, FUT2, BSG, PLK1, GPD1L, GABRE, TMSB15A, PRKDC, NCAM1, GTSE1, TMEM255A, CEACAM5, HSPB7, PLIN1, MYOC, ALDH1A2, IKBKE, JAM2, ASF1B, OLFM1, SPINK4, RUVBL1,
MAB21L1, SPINK2, XPO7, AZGP1, CTSE, PDZK1IP1, SRPX, TUBB2A, REG3A, ISL1, KRT20, ENPP2, RAD51, POLDIP2, ACADVL, MAPRE2, RAB11FIP1, MYL9, NCAPH, JUND, STXBP2, TCEAL9, AKAP12, SALL2, EFEMP1,
SST, GPA33, FBL, DHRS3, TM4SF4, EDN3, TCTA, SLC26A3, MXI1, CX3CL1, PDCD4, TMPRSS11E, MYO5C, LEP, SPINK5, KIF15, THBS4, ARMCX2, ADAMTS5, CPQ, PEG3, GCG, HNRNPAB, NDRG4, CEACAM7,
DNMT3A, MTUS1, RASA4, IL1R2, CYP3A5, TSPYL5, ACKR1, LYZ, MFAP5, ATP1A2, MUC5B, NTS, CDKN2C, PER1, RPS6KA1, PLCXD1, RFTN1, ZG16, NNAT, NFASC, CCL22, UCP2, POLG2, TSHR, LIN28A,
FBLN5, ADH1B, LIG1, MSX1, CHGA, CDHR2, ESPL1, PEX2, SI, MBOAT2, ESR1, SEMA3G, H1-0, SUSD4, IFRD2, IL17RB, H1-10, PEG10, CDH3, FOXG1, CA11, BSPRY, TAC1, TM4SF1, KIFC1,
PAM, ZDHHC6, TWF2, CLCA4, SLN, HPGD, RALGPS1, BIRC5, EPS8L3, DOK5, LRIG1, RET, PIMREG, INSM1, F3, PAFAH1B3, TNNC1, DSG3, EPHX3, SLC7A1, ELAPOR1, SMC1A, ADIPOQ, LMNB1, CFD

Set: MBD4
methyl-CpG binding domain protein 4. The protein encoded by this gene is a member of a family of nuclear proteins related by the presence of a methyl-CpG binding domain (MBD). These proteins are capable of binding specifically to methylated DNA, and some members can also repress transcription from methylated gene promoters. This protein contains an MBD domain at the N-terminus that functions both in binding to methylated DNA and in protein interactions and a C-terminal mismatch-specific glycosylase domain that is involved in DNA repair. Alternatively spliced transcript variants encoding multiple isoforms have been observed for this gene. [provided by RefSeq, Jan 2013] (NCBI Entrez Gene Database, 8930)
Link: https://ncbi.nlm.nih.gov/gene/8930
